GSE77108 4 V 9 SAHA HUMAN
Homo sapiens, Enrichr library RummaGEO DrugPerturbations 2025

Study: GSE77108
Set type: genes differentially expressed after treatment with a drug or compound
Resource: https://rummageo.com/

Up-regulated or higher (703):
ABCA6, ABCA8, ABCC3, ABCC4, ACTA2, ACTR3, ACVRL1, ADAM9, ADAMTS1, ADGRG6, ADI1, ADIRF, ADNP, AIMP2, AK5, ALDH16A1, ALDH1A3, ALYREF, AMIGO2, ANAPC7, ANKRD44, ANPEP, ANTXR1, ANXA3, ANXA4,
APOBEC3C, AQP7B, ARCN1, ARHGDIB, ARID1B, ARL6IP5, ARMCX1, ARPC1B, ARPC3, ASL, ASPH, ASPSCR1, ATF5, ATL3, ATP13A3, ATP1A4, ATP9A, ATXN10, AURKAIP1, AURKB, AVEN, AXL, B3GALNT1, BCAR3, BCL2L13,
BCL6B, BCL7B, BHLHE40, BIN1, BIRC5, BMX, BNC2, BOK, BRPF3, BTBD6, C1orf21, C1QTNF5, C5orf24, CACNG6, CALHM2, CANX, CAPN1, CAPN15, CAPN2, CAPRIN1, CARD11, CARD6, CARD8, CAV2, CAVIN3,
CCAR1, CCBE1, CCDC149, CCDC22, CCDC50, CCDC85A, CCNB1, CCND1, CD164, CD200, CD68, CD9, CD99, CDCA5, CDH11, CDK17, CDK2AP1, CDK3, CEBPD, CENPO, CERS2, CFH, CFL2, CFLAR, CHD3,
CHST14, CHST3, CHTOP, CIZ1, CKAP4, CLDN11, CLEC14A, CLIC1, CLIC3, CLIP1, CLMP, CLSPN, CMBL, CMPK1, CNRIP1, COA7, COL5A1, COL6A1, COL6A2, COLGALT1, COMMD3-BMI1, COMMD7, COPG1, COPS7A, COQ10B,
CPNE7, CPPED1, CRCP, CSDE1, CTCF, CTPS1, CUL1, CUL7, CYBRD1, CYP20A1, CYTH2, CZIB, DAZAP2, DCBLD1, DCBLD2, DCTD, DCXR, DDAH1, DDB2, DDX17, DDX3X, DDX54, DDX56, DDX60L, DEGS1,
DENND5B, DHFR, DHRS3, DHRS4, DIDO1, DIMT1, DIO2, DIS3L, DLG1, DMTN, DNAJB12, DOCK5, DPEP3, DPP3, DPP8, DPY19L1, DRAM1, DSCAM, DTYMK, DUS3L, DUSP16, DUSP22, DUSP3, DYNLL1, DYRK1A,
ECPAS, ECSCR, ECSIT, ECT2, EGFR, EIF2A, EIF3A, EIF4A1, EIF4E2, EIF4G1, EIF4G2, EIF5, ELP6, EMP3, ENO1, ERAP2, ERCC6L2, ERLN, ESPL1, EVA1A, EVA1B, EVA1C, FADS2, FAM114A1, FAM120A,
FAM217B, FASN, FBN2, FBXW4, FERMT3, FES, FGF13, FIS1, FIZ1, FKBP11, FKBP9, FLII, FNDC3A, FOSL1, FOXC2, FOXM1, FRMD4B, FRMD6, FSTL1, FUT8, GABPA, GABPB1, GBE1, GBP1, GDI2,
GFPT1, GIMAP2, GIMAP7, GJA5, GLIPR1, GLT8D1, GLTP, GMEB1, GNB1, GNB4, GOLGA2, GOLT1B, GOSR1, GPR180, GPX7, GPX8, GRID1, GSN, GTF2I, GTF3C6, GTPBP6, GTSE1, H3-3B, HACL2, HDLBP,
HERPUD1, HEY2, HFE, HHIPL1, HINT1, HIPK3, HMGB1, HMGN2, HNRNPL, HOMER3, HP1BP3, HRNR, HSP90B1, HTR1B, HVCN1, HYAL2, HYI, ICAM2, IGF2BP3, IGFBP3, IGFBP6, IKBIP, IL13RA1, IL1R1, IL33R,
IL6, ILF3, INPP5D, INTS6, IPO11, IPO5, IRAK1, IRF9, ITGB4, ITM2A, JADE2, KANK1, KANK2, KAT6B, KBTBD2, KCNAB1, KCTD12, KCTD15, KDELR2, KEAP1, KIF18B, KIF20A, KIF2C, KIFC3, KLF11,
KLHL4, KMT5B, KNL1, KPNA2, KPNB1, KRT10, KRT18, LAPTM5, LARP7, LARS1, LATS2, LDLR, LGALS3BP, LHFPL6, LIMS2, LMNB2, LRFN4, LRRC17, LRRC41, LTAP1, LTBP1, LYRM4, MAGED1, MAGED2, MAGOHB,
MALL, MAN1B1, MANBAL, MAP3K6, MARVELD1, MCM4, MCM6, MCM7, MCRIP1, MCRS1, MDM2, MEIS2, MEPCE, MEST, MFAP2, MFNG, MGARP, MGLL, MGST1, MIEN1, MMAB, MMRN2, MOB1A, MORF4L1, MORF4L2,
MPDU1, MPZ, MRPL13, MRPL41, MRPL45, MRPL54, MSANTD3, MSRB3, MTA2, MTHFD1L, MTMR2, MVB12B, MYBL2, MYD88, MYDGF, MYO19, MYOF, MYRIP, MZT2B, NAAA, NAALADL2, NANOS3, NAPRT, NAV3, NCAPG,
NDEL1, NDN, NDUFA6, NDUFB2, NEGR1, NEK6, NEK7, NEMP1, NEXN, NFKBIA, NFYC, NHEJ1, NIBAN2, NIPSNAP3A, NLGN1, NME2, NMI, NNMT, NOP56, NPEPL1, NPRL2, NR1H2, NR3C1, NRBP1, NRDE2,
NREP, NRG1, NRP1, NSD1, NSD2, NSG1, NSMAF, NT5E, NUCKS1, NUF2, NUMA1, NUP50, OAS3, ORAI2, OSBPL1A, OSTC, PAIP1, PALMD, PAPSS2, PARP10, PARP12, PARP14, PARP4, PARVA, PBDC1,
PCBP1, PCDH10, PCNA, PCOLCE2, PDCD4, PDCL3, PDE10A, PDHB, PDXDC1, PECAM1, PGLS, PHETA2, PHF19, PIAS3, PIEZO2, PIK3IP1, PIK3R2, PIP4K2B, PIR, PITPNM2, PITPNM3, PKN2, PKN3, PLA2R1, PLEC,
PLEK2, PLEKHJ1, PLK1, PLK2, PLP2, PLSCR4, PM20D1, PMEPA1, PNKP, PNRC2, POGLUT3, POLH, POLR1B, POLR3D, POMZP3, PON2, POSTN, PPIA, PPP1R14B, PPP2R1A, PRC1, PRDX3, PRG2, PRICKLE1, PRKACB,
PRMT2, PRNP, PRR11, PRSS23, PSMC4, PSMC5, PSMD8, PTBP1, PTGFR, PTRHD1, PUS1, RAB22A, RAB27A, RAB6A, RABEP2, RAD51, RAD51AP1, RAN, RASIP1, RASSF3, RBBP4, RBFOX2, RBM3, RBM39, RCC1,
RCC1L, RCN1, RECK, REEP5, RFX1, RGS4, RIPK1, RNF103-CHMP3, RPL6, RPN1, RPS14, RPS6KA3, RPS6KA4, RPS8, RRM2, RSL1D1, SCARF1, SCN8A, SDCBP, SEC14L2, SEC23A, SEC24D, SEC31A, SEC61A1, SEMA3C,
SEMA3D, SERPINA1, SERPINB8, SERPIND1, SERPINH1, SESN1, SETD7, SFXN1, SH3D19, SH3GLB1, SH3KBP1, SHE, SIGIRR, SLC20A1, SLC26A2, SLC2A10, SLC30A5, SLC35B1, SLC5A6, SLC66A3, SLC7A14, SLC9B2, SLF2, SLIT3, SMARCA1,
SMARCA4, SMARCB1, SMC1A, SMC4, SMIM14, SNCG, SNTB2, SNX6, SPAG7, SPATA18, SPATS2L, SPINDOC, SPNS1, SPOCD1, SPOCK1, SPPL2A, SRGN, SRSF1, SRSF6, SRSF7, SSR1, SSU72, ST3GAL3, STAT5B, STAT6,
STK39, STOM, SULT1B1, SUMO2, SYNJ2, SYT15B, SZRD1, TAB2, TACC3, TAL1, TARBP2, TAX1BP3, TBC1D2, TBCB, TCF25, TCF7L2, TCOF1, TDRD3, TEF, TEK, TFDP1, TFPI, TGFB1I1, TGFBI, THAP1,
THBD, THBS1, THBS2, THUMPD1, TIMCC, TIMELESS, TJP2, TLE5, TLK1, TLNRD1, TLR4, TM6SF1, TM9SF3, TMCO4, TMED1, TMED5, TMED7-TICAM2, TMEM129, TMEM18, TMEM185B, TMEM237, TMEM254, TMEM263, TMEM44, TMEM87A,
TMEM98, TMTC1, TMTC4, TNFRSF10D, TNFRSF12A, TNFRSF6B, TNRC18, TONSL, TOP2A, TOR1A, TOR4A, TOX, TP53I3, TRA2A, TRIM13, TRIM22, TRIOBP, TTC31, TUBA1B, TUBA1C, TUBB, TUBB6, TXNDC15, TYMS, U2AF2,
UAP1, UBE2D4, UBE2L3, UBE2Q2, UBE2Z, UBXN6, UFC1, UGDH, UHRF1, ULK2, ULK3, UNK, UQCC1, UROD, USF2, USF3, USP18, USP22, USP5, UTP20, VARS2, VCAN, VEPH1, VPS35L, VPS36,
VPS51, VPS52, WDR13, WDR18, WDR4, WDR6, WDR81, XBP1, XIAP, XRCC5, YBX3, YIPF6, YME1L1, YWHAZ, ZBTB1, ZBTB38, ZC3H7B, ZCCHC3, ZFP91, ZFPL1, ZFX, ZMAT3, ZNF175, ZNF180, ZNF185,
ZNF428, ZNF532, ZNF644

Down-regulated or lower (1381):
STMN3 PDE3B SDE2 RAB8B PDGFD TLN2 USP48 MGAT5 TTYH2 AAGAB FCHO1 F8A2 PIANP SFRP1 WARS1 SDF2 ANKRD1 TENT5B SPESP1 VWF METAP2 NMT2 KIAA0513 PLPPR3 TMEM59L
NCKAP5L APBA1 POLR3C RTF1 CARMIL1 GGACT DENND2C RNF114 LIPE FAM131B TMOD2 RANBP10 DBNDD2 TFDP2 SCO2 MAPK8IP1 NID2 HAPLN3 ABCG4 KIAA0930 PHLDB2 ANO10 RAB3IP PITPNA N4BP3
RADIL H1-10 RBM12 FUCA1 INA TRIM6-TRIM34 CCNB3 GPT2 TIMMDC1 TES MCF2L2 SAMTOR UBE2E2 ZDHHC3 ITGA6 DLL1 SNX1 AKR1C2 MAP3K21 PITX3 ETV4 ELMOD1 OXNAD1 CDC14A REPS2
DOP1B ZBTB16 TOX4 DNER DCAF16 BNIP3L ZIC4 ADGRL1 VAMP7 NOMO3 GOLGA6L9 AIFM1 ELAPOR2 KIF20B B4GALNT1 ENGASE SMIM1 SND1 UGCG CCND2 EXOC3L1 ATP23 SERPINB9 ST6GALNAC3 ACSF2
PRRG1 NHSL3 CHMP2B SPNS2 SUMO1 HLA-DMB GPC5 OTULINL TUBA4A JRKL TUBAL3 ZFY NFATC2 SNTA1 STRBP SEC24B EMCN RAB31 TTLL7 FBXL16 COASY CORO6 CCNO RAI14 CALD1
OCLN PPP3CA CDK5R2 RTN3 HTRA1 CREG1 ZNF280B PDZD7 SPATA22 PGM2L1 GABARAPL2 CNKSR3 SAMD14 KDR SLC30A3 KLHL23 TSEN34 TRIM72 SPIRE2 PLAT SIMC1 FMNL3 RPGRIP1 MEGF9 BCAS4
C14orf132 FAM171A2 PRICKLE2 RNF141 SKAP2 EMILIN1 SPINK2 RDX DENND3 ADAMTS3 GLRB SLC25A29 CHKA TMOD1 HOXD1 ANKRD13A CD274 MYCL CCNYL1 CCDC110 TUT1 EHD3 SNAI3 PCMT1 MSH5
HLA-DRB3 FABP4 TPP2 HCCS UVSSA NSMCE1 SUN1 ABCB9 GBP2 CCDC6 SLC7A7 NDUFA8 DNAAF3 GCLM STK38L GPR162 KDELR2 PAPSS1 ZNF660 SULF2 NIPAL3 FNDC10 PGLYRP2 LARGE1 SLC35F5
MIPOL1 EPOR SYT9 ABCA7 CHRM4 ICAM5 PAX9 ATP2B1 PPM1J GDE1 CNRIP1 ARG2 CELSR2 RTN4IP1 CLSTN1 NTPCR EVI5L KCNS3 TSPAN15 MOSPD1 GABRQ ITPRID2 KIF5C ABAT OLA1
ZSWIM5 HOXA10 PALD1 EXOC6B CORO2A CNN3 DDX24 MRAS PRSS35 MYL12B SCML1 TNFRSF19 JUN PPP1R26 CLIP2 LDAF1 DHTKD1 LCMT1 CLCN4 ST3GAL5 ANKRD6 VDR CD109 AIG1 VASH1
DNHD1 NHERF1 BEX2 PREPL CALCRL PLCXD2 BAALC GLCE FGF5 ASPHD1 LRRC75A MINPP1 ST8SIA4 PLEKHG1 AP1B1 RSPO3 PPP1R2 AIF1L PRKAA2 CX3CL1 TMCC2 FAM91A1 H2AC25 PTRH1 NUDT6
PDGFB PCDHGA12 BMAL1 CXCL6 TUFT1 EPAS1 L2HGDH BAZ2A TCF7 SEMA4G METTL14 HLA-B TTLL10 TRAK1 AP3M2 RBP7 ELOVL4 SLC25A21 MYLK SLC19A1 TRMT10C ASAP3 UBE2O CGN CRYBG1
WNT10B LMCD1 PLCB2 CDK5 ZFYVE28 PPTC7 HIF1AN DHCR24 LRRC32 TSPYL4 BMP2 FANCE HLTF CCDC74A DFFA ISL2 RPAIN SLC25A4 IMPA2 RNFT2 TMEM38A DOC2B POLR1F SLC8A1 ANXA1
MYO1D TOR1AIP2 LAS1L WSB1 DIPK1A PHF7 GULP1 MLF1 GALM REC8 CADM1 NECTIN1 ADGRF5 DPF1 AFDN THSD1 FDFT1 NABP1 GPRIN1 CEND1 CFI ACSS2 EFCAB14 MPHOSPH8 SFXN2
FGF11 CCL2 CTXN1 ACHE PFKM USP38 ACO1 SLC7A8 ZSCAN18 MAGEH1 CGREF1 IL32 PHGDH HHEX HIBCH CYTL1 DPYD DR1 UTY XPR1 PCBP3 AACS ATP1B3 LGMN DIPK2B
KCNH3 MYH9 DCAF6 PDGFRL RELL2 AGFG1 ACER2 LAMB4 DACT3 POC5 WFS1 MYCBP2 CBR4 KIF3A PLTP SULT4A1 CDCA7L CHST1 CHPF PIGN SESN3 ESM1 CD82 MYOZ2 TTLL6
RGS9BP DRAXIN PCNX2 DYRK3 MYEOV ASB13 DUSP28 GPR155 PCCA SLC66A2 STIMATE ECD ADD3 LIMCH1 ZNF132 MKNK1 SYNE3 STK17B MYO1B PCSK1N ADAM22 RRAGD ADIPOR1 HEYL PLPP2
FXYD6-FXYD2 DUSP12 NOTCH3 DZIP3 PRDM16 SLC29A4 BCDIN3D GMDS AKR1C1 FYN NEDD9 NEK9 ZMYND10 CCNA1 SH3GL3 COLGALT2 AZIN1 NEDD4L ULK4 GFRA1 TXNDC16 RAB9A GSDMB EBF4 TACSTD2
FOXO1 GOLGA7 NR3C2 SSBP3 DDIT4L RNF24 FAM120B CLDN5 TPBG BCAN PALLD SLC25A10 APLP1 FREM2 ZKSCAN3 ATXN1L FAM114A2 ASPNAT GLT8D2 TMEM170B ANKEF1 BCL11A GABBR1 PICALM BMP5
SOX4 ANKRD42 IRGQ SAMD4A CELSR3 MAD2L2 CDC123 RGCC SLC2A3 CBX7 RNF144B OAF PIK3R1 OGFRL1 PDE6D SMAP2 PXK RBPMS2 STIM1 SSTR1 NXPH3 ETV3 GBP4 DNAJC22 ZNF774
MATCAP1 KCNK13 GPX3 FBH1 ERVMER34-1 TJP3 CALCOCO1 ETS2 ERC2 ATP6V0A1 GOLGA8B SNAPC1 PALM2AKAP2 DNM1 SOX17 GTF3C4 KCNK1 HECW2 GAMT COQ8A HS2ST1 ZFP3 CYP2R1 PTPRM ITM2C
SESTD1 JMY HMGXB3 SCD SPRY1 FBXO38 SCIN DIRAS1 CCL28 NFIL3 PIGM CABCOCO1 CCDC25 TFPI2 TMEM108 ANKS6 SLC38A3 NCKIPSD ATP6V1A ACADSB INPP5K NUDT11 GPR173 MMP17 RRAGB
GCH1 PI4K2A WBP11 CENATAC SYNPO2 UBE2L6 CSRP2 NOP9 MYO1E TCTN3 MYO6 TRAPPC4 SIAE LMLN CLMN GNG11 WSCD1 TBC1D8 PDK3 POLG2 CACNA1H C2CD4C TM7SF2 ABHD8 DIRAS3
TM7SF3 TMEM106C CNNM2 TNFSF18 ETS1 NUAK1 ASRGL1 CASZ1 ATG4A PCDH12 PHLDA1 COL18A1 MBOAT2 IL17RD RUNDC3B ARHGEF40 HDAC5 LRBA HERC1 ARHGAP29 PAPLN SYT7 RNF13 CTSB BCORL1
BACE2 TUBGCP6 SH2B2 SYNGAP1 ZNF267 PACC1 DNAJC12 PCSK1 CEP131 TTBK1 P4HA3 ZNF483 EPHX1 ZMIZ2 GSTM4 EFCAB12 TGFBR2 PODXL2 MAP3K12 TIGD2 BPHL DHX32 CCDC88A FRMD8 SRD5A3
SPEG MOBP GPC1 SOBP MANBA ATP6V1C1 GSTM1 KIF1A NOMO2 GGCX FAM131A CLCN3 RPS4Y1 CPOX HID1 MIA3 LPCAT2 ASGR1 MITF CEBPZ CADM4 UQCRH FAM234B EIF2B2 ZDHHC11B
ENAH BAHD1 ARHGAP45 LPIN1 SIN3A IFT57 ASS1 PALM CPNE3 MANEAL SH3RF2 ATP1A3 SCAMP5 SUCLG1 HYCC1 ZCCHC14 PLA2G15 VWA5A JARID2 CFAP99 OSER1 NEU3 MAPRE3 AMOTL1 REEP6
HES7 PHF12 GNS COG5 SMAP1 PTPRR LGI3 GRAMD1C MAP3K13 ZNF841 GMPR PPP4R4 LHX6 GALNT1 RIMS3 KIFAP3 KDM5B MMP12 NPTXR EML2 TBC1D7 METRN DNAH11 WHRN USP33
RAB24 APLP2 MPLKIP GCHFR ASMTL FABP5 PPP1R35 SLC25A23 PRCP F2RL2 SELENOP FANK1 RTL5 NEO1 FOXJ3 SNAP25 TC2N GYPC ARMC9 TSHZ3 SORT1 ALDH4A1 SHF IFT20 TM2D2
CPXM2 SLC46A1 HDAC2 NDNF PDE4C FLT4 USB1 FRAS1 ARMH4 CRMP1 TEX2 SGTB FILIP1L KREMEN1 CREB5 APEX2 IFT46 LANCL3 CCDC112 GDF11 PELI3 MAPT KIFC2 TRIM32 GALNT10
PLPP6 CRACD ANKRD34A PLCG2 PSMA5 OTUD7B TRIM25 CTR9 GZMA GLIS3 STAT1 EFNB2 PLSCR1 CKB NLK SV2A VAT1L AMOT MXI1 POF1B MLLT3 MREG DAB2 PGF ANKRD63
CYRIA RELN GPC2 TMEM178B TNFSF10 DRC11 TRIM46 LTB4R ENO2 GAA CHCHD7 LTA4H F8A3 TANK PEG10 GASK1B SH3BP5 RGPD1 CRIPT MT1X ZBTB48 POLR2B RRAGA LSG1 MFN1
ZNF117 SLC22A17 P2RX4 ABCG1 IGFBP2 REPS1 TNNT1 POGLUT2 ZNF516 CRISPLD1 SDHA STC1 PRRT4 WNT11 EIF1AY FBXO41 ANKRD46 PNMA2 ZNF667 NRIP3 IQGAP2 CBX2 ITM2B PRXL2A MAN1A1
PTK7 MAGT1 VGLL3 CRTAC1 TIPARP MPP2 PLEKHH2 ZNF277 LAMP3 CLTCL1 TCF7L1 PTGS1 TRNP1 SOD2 ASCC2 ADAM10 FZD4 HPS3 PPP1R16B FBXO3 DLC1 AFF1 MEAK7 COL12A1 ROBO1
AASS F2RL1 CCDC184 IER3 CORO1C HCN2 CACUL1 KCNMB4 CLSTN3 SLC27A1 COL25A1 IRX4 CD55 RMND5A GUCY1B1 IL3RA AHR MAGEF1 P3H2 SAMHD1 SEPTIN4 PRDX1 GAPVD1 MICU1 ABCB1
FBXW2 ZNF48 SHOC2 RHPN1 EPHB2 SIGLEC9 PPP2R1B FNBP1L CNGA1 ASPHD2 MMP1 SIPA1L2 FBXO32 CFAP54 SLC9A9 NRARP SCN5A CLDN10 IRF6 RMND5B OGDHL CYB5A CLEC1A OLIG2 JAK1
WDR19 CXCL8 PELI2 CTSV IDI1 MEF2C FGFR1 SLC22A23 ZIC1 CCNJL EIF5B KCTD19 KREMEN2 ZNF664 BMP6 ZDHHC23 ELOVL6 DNAJB5 EXTL2 MMUT MAN1C1 RALGAPA2 SH3GLB2 TSKU FAM241A
SPECC1 MOB3B ERP44 PIK3C3 IQSEC1 RHOBTB3 TMEM131L HACD4 MFGE8 C1orf226 SRRM3 AIRE WDR26 MYO10 PLCD1 FZD2 PACSIN3 PDZD4 PBXIP1 ATP1B1 ATRNL1 PNPLA7 RAB28 TMEM38B ERMP1
ZSWIM6 NATD1 SEMA3G RASSF2 SLC2A4 C11orf71 SNX18 SYNGR3 ANGEL1 CPXM1 VWA1 ADRB2 CORO1A BBS7 CLBA1 SPATA13 PTPRU PLEKHA8 TRPT1 PAIP2B APLN RING1 VWA8 POLR1D NKD2
ZNF578 YBX2 CLEC16A NPAS1 PPP6C TPMT MMP2 CCN2 DTNA RNF138 SLC45A4 PLS1 CXADR FZD7 RAB39B LMTK2 AJUBA ZNF835 CLASP1 MMP15 SLFN11 ADGRB2 EPOP TRAPPC9 USP32
ASF1A BAIAP3 CDC40 IGF2 MYORG PAQR8 PEX16 GOLGA8A SPINT1 PCDH10 TRAPPC6A AP2A1 PSAT1 BMS1 CYP2U1 SEPTIN3 ABHD10 IFT43 KIF12 DOCK11 SPAM1 AKAP12 RASGRF2 BCKDK SIPA1
KLHL29 RSPH4A PPP1R9A DHX40 LRRC20 SNPH RPL9 GPR160 WDR11 SEZ6L2 RPRML LTBP4 PAQR3 UNC13A RASSF8 BLOC1S5 RAB6B BDKRB2 PHC1 XKR7 HPCAL4 ARMCX2 GSDME FHIP1A ATP6V1G2
PRAF2 ENTREP1 LAMP2 BMERB1 SEMA3A M6PR LRRC1 HOOK2 CHD4 ETHE1 NEFL CARMIL2 HPSE ARL6IP1 NALF2 KLRG2 LAYN SORBS1 LIFR GALNT17 PDE2A TP53I11 PCYOX1L HLA-F EXT2
GPCPD1 TUBB2B BBS10 TBC1D23 XPNPEP1 SPTBN2 CYP39A1 UBXN10 TMEM86A SORBS2 RIPK2 PYCARD CCNY CARD16 RHPN2 CDC50A NFE2L2 GCSAM EFHD1 P2RX7 PREX1 GSTT1 PLEKHA5 NPBWR1 TRIO
ENPP5 CYB5R1 RDH12 FILIP1 MED12L OSBPL9 LAPTM4B RAB11FIP1 GTF2E1 PMPCA ZNF215 FAF1 MBD4 GSE1 ZC2HC1A NPTX1 INTS13 IFI30 NRGN RNF212 KYAT1 TNFRSF11A ATP8A1 CBARP ETNK2
PFDN1 HBEGF RALA LRRC8B ZNF491 SGIP1 NBEA CHST2 CNTNAP1 OAZ2 ADORA1 CD40 FXR1 CCNC HLA-A TSPAN2 MAPKAPK2 THEMIS2 BZW2 GPR176 GFM1 SRFBP1 ARHGEF12 CAVIN2 MOCOS
AHCYL1 PIP5KL1 STK39 PTCH1 SURF1 PRAG1 CLDN7 JUP MGP SAV1 KLHL6 GCA RAVER2 COPS7B DRC10 NME5 RAP2A ALS2 IFT70A YAE1 DKK1 SIRAL1 COLEC12 SOX5 EBF3
TUSC2 SLC48A1 ZNF367 C1QTNF1 CCDC183 SRXN1 MARCKSL1 SMOC1 PSIP1 JAM3 RHBDL3 BMF KCND1 NEFH METAP1 PRRT3 IFNGR1 ELFN1 TXNRD1 CAMK1D GIPC2 MTPN IGSF8 CSDC2 CHST15
FAM117A GLDC IGF2R ARHGAP9 TSPAN12 AGPS MMD FAM171B LLGL2 MICB ST6GALNAC4 SHROOM4 GRHL1 AGAP2 TSPAN18 EFNA3 CARMIL3 CYYR1 TMEM65 PLA2G12A PRKAR2B PLCB1 BCL10 SYNJ2BP SNX2
USP9Y EPB41L4B WNK2 SLC6A15 SLC60A2 KCNAB2 PLEKHO1 PGPEP1 CHORDC1 PYDC1 SAMD11 GGA2 MRI1 FBLL1 BCKDHB SLC46A3 ALAD ZNF250 OSBPL7 CD47 STK32B ANGPTL4 AHCYL2 PPP1R14A SELENOO
ELL2 ITPR1 ATP6V0D1 FTO TSPAN13 MMP10 CDO1 SUSD5 APOL1 H1-0 HDAC3 KHK MED21 SLC4A11 ZNF577 AGTPBP1 MARCHF9 RAET1G ARHGAP12 PSMD2 RASSF4 SDC4 MORC2 CYSTM1 IL17REL
PTK2B PITRM1 SHC2 LRRC4B TNFSF4 HOXD8 DNM3 ALDH7A1 CHD7 AK1 GSTM5 TAC4 RASGEF1A ARHGAP26 CASP9 LITAF KIAA2013 NOS1AP CORIN CYFIP2 SHOX2 GJB2 GIMAP4 PLAA DYNLL2
MATCAP2 ALDH6A1 EML6 PCYOX1 RHOF METTL25B AP1AR ADSS1 VLDLR BCL2L11 BMP8A CXCL1 PKN1 ATP8B1 TDRKH ENAM CTSC EML4 RASGRP2 TRIM66 TRAK2 HHIP CLU GVQW3 MFAP3
SLC12A2 HOXB6 FGFR3 CHRD CD46 LHX9 GLB1L DAD1 GK EXT1 C5orf22 ARIH1 CCDC92B SNX22 FKBP14 MAML3 DENND4A DNAJC6 MT3 PCDHGB5 ISOC1 SNCB APMAP RND2 RSU1
GRIK5 ZIK1 B3GNT2 RTN2 KLHL25 GMCL1 INTU ATG4B PPHLN1 LRRC8C CD24 ALDOC LDHD ITGBL1 JPT1 GLI1 SMIM10L2B NRP2 ZFAND5 RDH10 CDR2 TCHH TSPYL1 JAG1 FAM50B
CA12 ENPP4 TCIM ACSL3 CCSER1 HIBADH
